Gene set: CPC016 MCF7 24H-vorinostat-10.0
Species: Homo sapiens
Database: Enrichr library LINCS L1000 Chem Pert
Set type: genes differentially expressed after treatment with a drug or compound
Resource: https://clue.io/

Up-regulated or higher (180):
DUSP22, FEZ2, CYP39A1, PROM1, TAF1A, CNTNAP2, CCL18, HS2ST1, CEP85, AKR1C3, KDM4C, DHRS12, ETV2, TRIM2, TCP11L1, PIN1P1, BAP1, SPP1, ARID4B, HAB1, LAMA3, KCNF1, ADAM22, BHMT2, COPS7B,
IGF1R, PPP1R3D, GNB1, DTL, DDX52, ABAT, CNKSR1, DR1, SNX6, H2AX, BMAL1, CEP68, GTF2F1, HEG1, CRYGB, DCTD, PNP, NEU2, CAMK2B, IFT122, RAD50, LETM1, BIN3-IT1, NCK1, ACAD8,
DKK3, EDEM3, IRS1, FYN, ELAVL4, GRK6, ATXN2L, CCND2, EI24, COLGALT2, CFH, CALU, KDM6A, MXI1, ADAM17, AKT1, CCNA2, ATP6V0A2, ELP4, ZNF813, PTK2B, APOC4, ACADL, FOXO4, ENDOU,
LIG3, KDM4B, ADAM23, ALDH7A1, ANGPTL2, ARID1A, KRAS, ITGA2, ARHGAP12, CAPG, RASA1, ARHGAP28, JAG2, NAXD, GNAI3, LEPR, EPHA3, ALAS1, CLASP2, PPP6R1, DNAJC15, BATF, APOE, NUSAP1, CA12,
CCNA1, CACNA1D, NR3C1, COPS8, ABCC3, CCDC144A, DPM2, FRS2, DST, PTPRC, TAF7L, GK, LAMA1, ANXA9, NOX4, GADD45B, RMC1, COL1A1, NFIB, NR2F6, RELB, ENSA, SYTL2, IL17RC, MIA2,
DSG2, CRH, CD3E, APOOL, ZWINT, ABCF3, AVEN, PTPN12, ADCYAP1, BIRC2, CDKN2D, ELK1, FBXO24, CD44, GALR2, SLCO5A1, CLU, VCAM1, DAPK1, IDUA, ELAVL1, SRCAP, CRYGA, BNIP3, CRYGC,
AOX1, GTF2H3, C2CD2L, C14orf93, NOTCH1, LHCGR, ACOX3, DMTN, PACSIN3, DTX2, ARHGAP11A, CXCR6, BTN2A2, HLA-F-AS1, KATNA1, CTSS, APBB2, ARHGDIA, FSHB, SLC17A7, RAB3GAP2, PLS1, TDRD3, ADARB1, LIMCH1,
ZWILCH, BAX, CAPN1, PKP3, AURKA

Down-regulated or lower (219):
NPAS2, DSP, CASP10, CLCA1, PLK1, GOSR1, BLCAP, GBX1, NNT, HLA-DMA, ANKLE2, ASB8, RAC2, GLOD4, HROB, GGCX, NR3C1, AIP, NUP93, ARL6IP4, MNAT1, ARMC8, ALDOC, HCG4, TOR4A,
CDH18, OXCT1, HR44, ASMT, CAPZB, COBLL1, CEP57, FBXO11, DDT, DDX43, JPT2, GABRP, CLINT1, DCAKD, FUBP1, ARSB, AASDHPPT, HLA-DRA, LAGE3, GPR25, APAF1, MSX1, ASAH1, ARHGAP25, DUSP4,
URI1, CIRBP, PRR15L, BTN3A1, DUX1, H2AC8, DVL2, UBE2L6, DNAJA2, GK, TENT5A, ADGRB1, IFNA10, MYL9, DSCC1, NUSAP1, BMP7, CCZ1, GFI1B, CXCR1, ASB1, DBN1, BAD, ADGRE3, AMH,
DNAJC4, ARHGEF40, ELK4, B3GALT1, EPS8L3, NRAS, ARHGDIB, ANKRD27, TIMM17B, ADRB3, TOP2A, DIPK2B, TUBB6, ARHGAP35, DEGS1, BSPRY, CSPG5, APOBEC3G, TMCO1, AOPEP, CYP1A1, ANXA5, CD7, HMG20B, FERMT2,
BAZ2A, FRAT2, CGA, LINC01565, GUCY1A2, GUCA2B, SLF2, AFF1, UBE3C, FGFR2, DDR1, ZC2HC1C, GNPAT, CD244, NOSIP, TCERG1, ACTN4, SYNE2, GCNT1, EIF1, AGK, AARSD1, NREP, CTNND1, ASPN,
COA1, ADCY1, CCDC93, RPN1, ARHGEF17, SATB1, GMIP, ELMO1, GPM6A, DIMT1, BCL6, C2CD2, GPR161, NVL, GPATCH3, ADSL, ANKHD1, IL1B, BLK, TCF3, FPGT, EBP, AMD1, FBLN2, UTP25,
MOG, ADCY2, DAXX, IL1A, FKBP1A, ADAM5, DUSP3, GAPDH, DIAPH1, USP14, TAF6, JMJD6, EFCAB14, CDC14A, STAT5B, GAS2, ATP2C1, FGF18, CD3G, SLC25A46, MYO1F, RFX5, CRYZ, GNAS, ARAP2,
P2RY13, CCDC170, GABPA, ATP9A, CHD3, SHB, AGER, CD47, ADD3, BAHD1, FBRS, CYB5B, ARID4B, HNRNPC, IL6, EPO, ACTR5, POP4, ARHGEF12, COL5A1, LPGAT1, GLRX3, DUSP10, PCM1, PPP1CA,
MRPL19, CD4, CDKL5, BMP4, APPBP2, ASGR1, SMNDC1, ATP6V1D, GABRR2, PSME2, CD84, ATP2A3, CROCC, DPP6, MVB12B, DNAH17, ATP5MG, GABRA5, TRAPPC6A
